BRD-K57080016_selumetinib_MCF10A_3_h_3.33_um
Homo sapiens, Harmonizome dataset LINCS L1000 CMAP Signatures of Differentially Expressed Genes for Small Molecules

Set type: small molecule perturbation
Association: gene-small molecule associations by differential expression of gene following small molecule perturbation
Measurement: gene expression by L1000 assay

Increased expression (45):
AKR1B10, TSC22D3, TNS1, TAGLN, PAPSS2, ID2, TXNIP, RGS2, PDGFC, RASGRP1, KAT6B, RELN, GPRC5B, CXCL5, NEBL, GSTM3, MATN2, KRT4, MAMLD1, MYH11, CRYAB, C14orf132, PCP4, ID4, XIST,
SPINK1, 1060P11.3, EDNRB, SLC27A2, GATA6, RARRES1, LTBP1, EFHD1, PTGDS, SHCBP1, TNFSF10, EPHX1, RAB11FIP1, CLU, NUPR1, RRAGD, IQGAP2, TFPI, RASSF2, PEG3

Decreased expression (74):
ADORA2B, ALDH1A3, ARHGEF2, CASP10, CCL20, CD74, CD9, CDCP1, CRYBG1, DDX3Y, DUSP4, DUSP5, DUSP6, DUSP7, EGR2, EGR3, EIF1AY, EIF4A1, EPHA2, EREG, ETS2, ETV5, EXOSC4, FAP, FOSL1,
GALNT6, HBEGF, HES1, HK2, HLA-DPA1, HMGA2, IER2, IER3, IFI16, IGHD, IGHM, KDM5D, LDLR, LPXN, MAFF, MSMB, MYC, NEB, NR4A1, NT5E, PCSK1, PHLDA1, PHLDA2, PLA2G2A, PLAUR,
POPDC3, RAB31, SERPINB2, SFRP4, SH2B3, SIK1, SINHCAF, SMAGP, SPON2, SPRED2, SPRY1, SPRY2, SPRY4, ST6GAL1, STEAP1, STX1A, TFF1, THBS2, TMEM158, TPM2, TRIB2, VEGFA, ZFP36, ZFP36L1
